Gene list: TCS ERK 11e
Species: Homo sapiens
Database: Harmonizome dataset DeepCoverMOA Drug Mechanisms of Action
Link: https://pubchem.ncbi.nlm.nih.gov/compound/11634725
Set type: drug perturbation
Association: gene-small molecule associations by differential expression of gene following small molecule perturbation
Measurement: protein expression by mass spectrometry

High expression (99):
- MYH7 (myosin heavy chain 7)
- MYH4 (myosin heavy chain 4)
- MYH6 (myosin heavy chain 6)
- ACTN2 (actinin alpha 2)
- MYH3 (myosin heavy chain 3)
- MYH7B (myosin heavy chain 7B)
- MYH2 (myosin heavy chain 2)
- MYL3 (myosin light chain 3)
- DES (desmin)
- ALDH3B1 (aldehyde dehydrogenase 3 family member B1)
- SYNPO (synaptopodin)
- ARID5B (AT-rich interaction domain 5B)
- ELF3 (E74 like ETS transcription factor 3)
- PDCD4 (programmed cell death 4)
- IFIT1 (interferon induced protein with tetratricopeptide repeats 1)
- ARG2 (arginase 2)
- PRSS23 (serine protease 23)
- SEPSECS (Sep (O-phosphoserine) tRNA:Sec (selenocysteine) tRNA synthase)
- PBXIP1 (PBX homeobox interacting protein 1)
- PGK2 (phosphoglycerate kinase 2)
- TMT1A (thiol methyltransferase 1A)
- PSMB10 (proteasome 20S subunit beta 10)
- AHNAK2 (AHNAK nucleoprotein 2)
- TJP3 (tight junction protein 3)
- CPA4 (carboxypeptidase A4)
- ABAT (4-aminobutyrate aminotransferase)
- CLU (clusterin)
- CDKN1B (cyclin dependent kinase inhibitor 1B)
- HMOX1 (heme oxygenase 1)
- TACSTD2 (tumor associated calcium signal transducer 2)
- LAMB2 (laminin subunit beta 2)
- SEMA3C (semaphorin 3C)
- PPL (periplakin)
- NR3C1 (nuclear receptor subfamily 3 group C member 1)
- ABHD2 (abhydrolase domain containing 2, acylglycerol lipase)
- NOTCH3 (notch receptor 3)
- CRYBG2 (crystallin beta-gamma domain containing 2)
- CERCAM (cerebral endothelial cell adhesion molecule)
- PARP9 (poly(ADP-ribose) polymerase family member 9)
- L1CAM (L1 cell adhesion molecule)
- ELF1 (E74 like ETS transcription factor 1)
- AASS (aminoadipate-semialdehyde synthase)
- FTL (ferritin light chain)
- CCDC102A (coiled-coil domain containing 102A)
- OPTN (optineurin)
- BCAM (basal cell adhesion molecule (Lutheran blood group))
- DNAJB2 (DnaJ heat shock protein family (Hsp40) member B2)
- VASN (vasorin)
- DTX3L (deltex E3 ubiquitin ligase 3L)
- TM7SF2 (transmembrane 7 superfamily member 2)
- RBL2 (RB transcriptional corepressor like 2)
- CASTOR2 (cytosolic arginine sensor for mTORC1 subunit 2)
- TSPAN15 (tetraspanin 15)
- PLEKHB1 (pleckstrin homology domain containing B1)
- OASL (2'-5'-oligoadenylate synthetase like)
- UNC13D (unc-13 homolog D)
- RBM47 (RNA binding motif protein 47)
- SYBU (syntabulin)
- DPP4 (dipeptidyl peptidase 4)
- ABCC2 (ATP binding cassette subfamily C member 2)
- BDH2 (3-hydroxybutyrate dehydrogenase 2)
- PGM2L1 (phosphoglucomutase 2 like 1)
- MTHFR (methylenetetrahydrofolate reductase)
- GPRC5C (G protein-coupled receptor class C group 5 member C)
- SAMD9 (sterile alpha motif domain containing 9)
- PLCD1 (phospholipase C delta 1)
- KLHDC8B (kelch domain containing 8B)
- HID1 (HID1 domain containing)
- GSDME (gasdermin E)
- LAMA5 (laminin subunit alpha 5)
- CRIP2 (cysteine rich protein 2)
- MAN1A1 (mannosidase alpha class 1A member 1)
- NPTXR (neuronal pentraxin receptor)
- RAB11FIP4 (RAB11 family interacting protein 4)
- VWA5A (von Willebrand factor A domain containing 5A)
- MMP14 (matrix metallopeptidase 14)
- CRYM (crystallin mu)
- NIPSNAP3A (nipsnap homolog 3A)
- TP53I3 (tumor protein p53 inducible protein 3)
- CDK18 (cyclin dependent kinase 18)
- CAPN5 (calpain 5)
- CDA (cytidine deaminase)
- ABTB1 (ankyrin repeat and BTB domain containing 1)
- GRN (granulin precursor)
- NEU1 (neuraminidase 1)
- C4orf33 (chromosome 4 open reading frame 33)
- VWA5B2 (von Willebrand factor A domain containing 5B2)
- TRPM4 (transient receptor potential cation channel subfamily M member 4)
- MISP3 (MISP family member 3)
- ABHD4 (abhydrolase domain containing 4, N-acyl phospholipase B)
- ASAP3 (ArfGAP with SH3 domain, ankyrin repeat and PH domain 3)
- CGN (cingulin)
- EPS8L1 (EPS8 signaling adaptor L1)
- ALS2CL (ALS2 C-terminal like)
- ABHD3 (abhydrolase domain containing 3, phospholipase)
- DENND5A (DENN domain containing 5A)
- PITPNM2 (phosphatidylinositol transfer protein membrane associated 2)
- FN1 (fibronectin 1)
- PACSIN1 (protein kinase C and casein kinase substrate in neurons 1)

Low expression (99):
DUSP4, CCNB1, SUV39H1, RRM2, TPX2, IRAK2, PLK1, FOSL1, CDCA2, ANLN, PTTG1, TNS4, WDR76, SGO1, KIF2C, UBE2C, C5orf34, CLSPN, CKAP2, AURKA, CCNF, MLPH, GMNN, EXO1, TOP2A,
AURKB, INCENP, MCM10, KIF11, CDC20, TTK, ESCO2, LRR1, PRR11, KIF20A, SHCBP1, BUB1, TK1, ARHGAP19, DTL, PRC1, CDC7, CKAP2L, KIF20B, PSRC1, TACC3, HMMR, GTSE1, KIF22, CCNB2,
NUSAP1, NET1, PIMREG, CCNA2, UBE2S, DBF4, USP37, ARHGAP11A, CENPF, CDCA5, ECT2, DLGAP5, SACK1D, CDCA3, SPRY4, ESPL1, SKA2, GDF15, SLBP, DUSP6, KIFC1, TROAP, ORC6, CDCA7, KNL1,
CCND1, PCLAF, TNFRSF12A, EPHA2, ASPM, KIF18A, KCNN4, STIL, BUB1B, ATAD2, ADAM19, SASS6, MAPK1, CDC6, TGFB1I1, CEP55, RAD51, G2E3, PKMYT1, UHRF1, BRCA1, SPDL1, UBE2T, RUNX1
